# CPC014 MCF7 6H-BRD-A80960055-10.0

Organism: Homo sapiens
Source: Enrichr library LINCS L1000 Chem Pert
Set type: genes differentially expressed after treatment with a drug or compound
Resource: https://clue.io/

Up-regulated or higher (19):
CCR9, CCKBR, MELK, HSPH1, BMP7, PTK2B, TAF1A, CARMIL1, HNRNPDL, NOL3, B3GNT1, NFIB, AASS, CEP104, HEMK1, LSM14A, HSP90B1, RASGRF1, PAGR1

Down-regulated or lower (28):
ADK, ALOX5AP, AVEN, BCKDHB, BID, BZW1, CASP2, CD6, CLUL1, CMKLR1, CTTN, DAAM2, DDX4, DUT, EPHA3, FAM182B, ITCH, NSUN6, NTRK2, PLEKHH3, PPP1R7, SATB1, SEC22B, SUB1, TACC2,
TSPAN3, UFM1, ZNF492
